LJP005 HCC515 24H-BYL719-10
Homo sapiens, Enrichr library LINCS L1000 Chem Pert

Set type: genes differentially expressed after treatment with a drug or compound
Resource: https://clue.io/

Up-regulated or higher (47):
ANKRD36B ARMCX1 ARMCX2 ASNS ATP2B1 AZGP1 BBOX1 CA12 CD47 CD55 CHI3L1 CHST15 CX3CL1 CXCL14 EHD2 FAIM FOS GATA3 H2AC6 H2BC5 HEY1 IGHM IGL KCNS3 LDOC1
MEF2C MLPH MUC1 MYO6 NEB NNMT NQO1 NXN PGGHG PNMA2 PROM1 SERPINI1 SLC1A1 SLC38A1 SPRY1 TFAP2A TMSB15A TNFSF10 TNNT1 UCHL1 UGDH ZC2HC1A

Down-regulated or lower (31):
- ALDH1A2 (aldehyde dehydrogenase 1 family member A2)
- CDCA4 (cell division cycle associated 4)
- CXCL8 (C-X-C motif chemokine ligand 8)
- FABP1 (fatty acid binding protein 1)
- FABP5 (fatty acid binding protein 5)
- HELLS (helicase, lymphoid specific)
- HS3ST1 (heparan sulfate-glucosamine 3-sulfotransferase 1)
- HSPA8 (heat shock protein family A (Hsp70) member 8)
- IGFBP3 (insulin like growth factor binding protein 3)
- IKZF1 (IKAROS family zinc finger 1)
- LEF1 (lymphoid enhancer binding factor 1)
- MAPK13 (mitogen-activated protein kinase 13)
- PGAM1 (phosphoglycerate mutase 1)
- PLA2G2A (phospholipase A2 group IIA)
- PPARG (peroxisome proliferator activated receptor gamma)
- PRKACB (protein kinase cAMP-activated catalytic subunit beta)
- RAMP1 (receptor activity modifying protein 1)
- RPL27A (ribosomal protein L27a)
- RPL38 (ribosomal protein L38)
- RPS11 (ribosomal protein S11)
- SERINC5 (serine incorporator 5)
- SERPINA3 (serpin family A member 3)
- SLC26A2 (solute carrier family 26 member 2)
- SPARCL1 (SPARC like 1)
- TGM2 (transglutaminase 2)
- TMEM109 (transmembrane protein 109)
- TMEM47 (transmembrane protein 47)
- TOP2A (DNA topoisomerase II alpha)
- TSPAN8 (tetraspanin 8)
- USP6NL (USP6 N-terminal like)
- WSB2 (WD repeat and SOCS box containing 2)
